Organism: Homo sapiens
Source: Enrichr library HDSigDB Human 2021
Set type: gene signatures collected for Huntington's disease research
Resource: https://www.hdinhd.org/

Genes (194):
ABI3BP ACVR1C ADCY5 ADORA2A ADRA2B ADRA2C ANO3 AP1S1 ARG2 ARHGAP10 ARHGAP33 ARPP19 CA10 CA12 CACNG4 CAMK1G CAMK2N1 CAMK4 CAMKK1 CAMKK2 CCKBR CCM2 CD4 CHAT CHRM3
CHRM4 CHRNA4 CLSTN2 CNR1 CNTNAP3 CNTNAP3B CNTNAP3C COCH CPNE4 CPNE7 CPNE9 CRIP2 CRYM CTXN1 CYP2R1 DDIT4L DDN DHCR24 DHRS3 DIO2 DIRAS2 DLGAP3 DPY19L3 DRC11 DRD1
DUSP1 DUSP14 ECEL1 EFHD2 EFNA3 EGR1 EGR2 EGR3 ELAPOR1 FBXL16 FCHO1 GABRD GFRA2 GP1BB GPR139 GPR26 GPR52 GPR6 GPR83 GPX6 GRM1 GRM4 GSG1L HBEGF HMGCS1
HOMER1 HRAS HRH3 HS3ST2 HTR1D HTR4 IGFBP4 IGFBP5 IGSF21 IL33 INF2 INHBA INPP5J INSIG1 IQGAP2 ITGA5 ITGA9 ITPKA ITPR1 JCAD KCNH3 KCNH4 KCNIP2 KCNJ4 KCNK2
KCNK9 KLK6 KRT9 LMO2 LRRC10B LRRK2 LYNX1 LYNX1-SLURP2 LYPD6B MAS1 MSMO1 MYL4 MYO3B NETO2 NOS1 NPAS2 NPAS4 NPTX2 NPY NREP OPRD1 OPRK1 OR12D1 OR12D2 PDE10A
PDP1 PDYN PEG10 PENK PHEX PITPNM2 PITPNM3 PLK5 PLXDC1 PMEPA1 PPP1R16B PPP1R1A PPP1R1B PPP4R4 PRADC1 PRIMA1 PSD RAMP3 RASD2 RASGRF2 RASGRP2 RASL10A RASL11B RBP4 RGS11
RGS14 RGS4 RGS9 RHOBTB2 RIN1 RNF112 RYR1 SCN4B SEC14L1 SEMA7A SEPTIN5 SERPINB1 SHANK3 SLC39A2 SLC5A7 SLC8A2 SLC9A5 SSX1 SSX2 SSX2B SSX3 SSX4 SSX4B SSX5 SSX6P
SSX7 SSX8P SSX9P STC1 SYNDIG1L SYT2 TACR1 TBC1D8 TH THEM6 TMEM121B TMOD1 TRDN TRPC3 TRPC6 TSPAN2 VAT1L ZDHHC22 ZMAT4

Gene list: Genes Down-Regulated In Expression In Striatum Of R6/2 HD Mice GSE62210
Study: GSE62210
